Organism: Homo sapiens
Source: Enrichr library RNAseq Automatic GEO Signatures Human
Set type: genes differentially expressed between conditions of a GEO RNA-seq study

Up-regulated or higher (249):
RASGRP1, TICRR, ARHGAP18, SLC39A10, RND3, CENPF, TNFAIP6, BAZ1B, CSRP2, LATS2, SDR42E1, LMNB1, ELL2, MACROH2A1, IPPK, TGFBR1, CCDC80, DSTYK, COXFA4, B3GALT1, BMPER, GJA3, TMC5, ZNF430, SLFN11,
CCDC71L, IRAK3, COX5A, PTGS1, ZNF736, TAOK3, ANXA8, WDR33, VGLL3, PITPNC1, ZNF714, RAB3B, FAM53C, CIT, BRD8, MYO10, CARD6, ZSCAN25, MYPN, SEMA6D, SKIDA1, FASTKD5, PCLO, PIK3R3, SKIC8,
CKS2, KCND2, UQCRQ, MARVELD2, LDLRAD3, FLVCR1, KIF23, NAV3, VCAN, AOPEP, BMP5, HTRA3, GPRC5B, BAIAP2L1, GBP1, PPIC, MCC, DEPDC1B, IMP4, EIF3B, GTF2IP1, DOCK5, SEPTIN8, LBH, POLR2D,
COL12A1, TMEM248, ZNF106, GTF2I, TBX3, EGFL6, ARHGAP11A, CCDC85A, TYW1, LYPD6, CHRNA3, ADAM10, HSD11B1, NPR3, GLIPR1, SLC27A2, SEM1, HPSE, MRPS27, ZNF367, PARP4, FHIP1A, AOX1, ZNF563, DNAJB1,
ACSL6, SCD5, PIAS1, CACNB4, PALM2AKAP2, SKP1, SNX1, CNTNAP2, EPB41L3, IWS1, DAND5, OLR1, SRSF4, NFKBIZ, SACS, KIF20A, ENOX1, BRI3BP, LMTK2, NR4A2, SERPINB2, CPAP, YWHAG, SIN3A, HMG20A,
SYT11, TJP2, GASK1B, CD163L1, PAQR5, ARB2A, ARHGEF26, KIF7, ZNF343, EFEMP1, RELN, F2RL1, TNFAIP8, PHF14, S1PR3, CPXM2, TMEM52B, PHLDB2, FLI1, ZFP92, ZNF85, PLEKHB2, VMA22, CACNA2D3, CLMP,
TET1, ZNF724, BNC2, KNL1, UGGT1, ZNF3, NFATC4, DHFR, ETF1, VASH2, CXCL14, ATP8B4, CSNK1G1, LIFR, DLX6, ANXA8L1, CCDC150P1, IDH3A, PCDHB13, INPP1, KIF5C, CALML4, OIP5, SRP14, MARCHF3,
LIMCH1, INHBA, NPTX1, KDM3B, VDAC1, SSTR1, FAM111A, ZNF394, DNAJC22, MFAP1, PTPN3, IMP3, FMN2, CDK14, BUB1B, CDH11, PHAX, ZC3HAV1L, HSD17B4, ERCC3, SLC22A5, VN1R81P, CASP10, CIART, ZNF730,
KCTD16, ERCC6L, CXCL6, ATRN, ADAMTS9, ZSWIM6, ZKSCAN5, KIF5A, NFYA, PRDM16, GTF2IP4, DAW1, RBM47, ADAMTS6, CXCL5, RCAN1, SLIT2, SPATA13, MRM2, CDCA2, LANCL3, ALDH7A1, GRIA1, FEM1C, ZNF253,
MPP4, ABHD17C, EIF4H, PRDM6, GLDC, PRTG, DGCR5, ARMCX2, GLIS3, TFPI2, AKR1C1, SLC39A14, AKAP8, CCDC181, RAPGEF6, TMTC2, MYLIP, NELL2, FBN2, CA12, MCCC2, SRSF12, NEXN, PLK2

Down-regulated or lower (250):
SOX11, KCNMA1, S100A8, UCHL1, CA13, TOX2, PRKCB, ZNF223, CEACAM1, OTUB2, INSYN2B, CCN3, CA2, MROH2B, PTPN13, ERICH5, INA, PEG3, ALDH1L2, GDF15, GRB10, GTPBP2, H1-1, MYO7A, RP13-104F24.1,
FBXO36, FAHD2B, IGF2BP2, CTD-2138O14.1, TINAGL1, TRIML2, COL8A2, KRT8, CXCL12, MTRR, SRPX2, NHSL2, CYRIA, BTBD9, GABRA5, MAP3K15, OOEP, SCG2, OAS1, MAEL, MED10, NCF2, ITGA2, CCNG1, PYGL,
NALF1, ZNF880, TENT4A, WDR31, DRC11, RPL27A, GPR27, NUDCD2, LINC01556, TMEM198B, BACE2, TRIM27, S100A9, QPRT, LRATD1, CCDC89, VSIG10L, ZSCAN18, FGF11, GPC6, ANKRD29, SFMBT2, TRIML1, THSD7A, BTN2A2,
BCL11A, CYLC1, TAL1, SEPTIN7P9, COLGALT2, PTPRO, HKDC1, ALOX5, PLAG1, CHI3L1, ZNF429, SCG5, SPARC, ANKRD13C-DT, PELO, NLGN4X, EIF3F, DKK3, RASSF4, IFNA14, HFE, LXN, ZNF22, LAMC2, PPP4R1L,
RETSAT, PRKCE, RPL5, ADAMTS2, RP11-43F13.1, ATP10A, TLR3, B3GAT1, GLI3, RGS16, DISC1, NCAM2, IFI44, ALCAM, KLHDC9, SP140, SLC6A15, LRRN1, SALL1, TIMP3, DCBLD2, IL18, C19orf33, ZFP82, SLC15A4,
PLIN2, PRDM13, CDC42EP5, NUDT10, CNNM1, IFI35, LRATD2, ALX1, FRRS1L, KLHL30, SP110, SLC35F1, NPC1, IRX2, KIAA0040, ATP2B1, PPOX, SUMF2, IL31RA, HNF4G, DENND5A, CD72, SRD5A1, HOXB7, TRO,
PCDHB5, DUSP6, UBA7, ACOT13, ADGRG6, G0S2, SUN3, VWDE, TNNC1, POC1B, LINGO2, SLC1A3, THG1L, FRG1JP, NSUN2, RPS17P11, HMMR, AREG, EREG, LYPD8, IFI44L, TTC7B, QPCT, ASTN1, AJAP1,
ANKRD18CP, LAT, KCNT2, HS6ST2, RGS9, TMEM200C, TRADD, DDX60, ZNF536, LPCAT1, DNAJC6, ZCCHC18, CSTB, SERPINA1, NIBAN1, DPP10, SERPINA3, H4C9, EFHD1, BTG1, WARS1, ENO2, PRKN, C1RL, NIT1,
RP11-520B13.8, RHBDD1, NUP62CL, SHFL, STX8, KCNQ3, SLCO1B3, TAFA5, ICE1, TTLL1, KLC1, SARS1, SH3BGRL, TRIM59, USP44, CLSTN2, ANK2, DMRT2, CSAG3, FGFR2, RP1, TSHZ2, MORN4, CTNNA2, TRIB3,
CHST11, AKIP1, TOX, CNTN4, MAT2B, TNFSF4, SNX19, RET, TKTL1, BCL11B, TMEM268, TUNAR, OTULINL, GABRB3, AK7, SERPINH1, APOC1, ARMH3, HTR3A, B3GALNT1, DUSP5, PRH1-PRR4, PAPPA2, CSAG2, PLA2G4C

Gene list: Adaptations Underlie Vulnerabilities Chemoresistant GSE111920 1
Study: GSE111920
